Organism: Homo sapiens
Source: Harmonizome dataset NIBR DRUG-seq U2OS MoA Box Gene Expression Profiles
Set type: drug perturbation
Association: gene-drug perturbation associations by differential expression of gene following drug perturbation
Measurement: gene expression by RNA-seq

Increased expression (10):
GNG5, PGP, STOML2, MORF4L2, EEF1A1, PPDPF, TNNT1, GSTP1, DHCR7, ERG28

Decreased expression (2):
MAGED1, SREBF1

Gene list: BF-96-PY22_10uM
Dose=10uM, trans-N-(1-Acetyl-2,3-dihydro-1H-indol-6-yl)-N-(1-benzyl-piperidin-4-yl)-3-phenyl-acrylamide (Novartis, 6011884)
Link: https://pubchem.ncbi.nlm.nih.gov/compound/6011884
